CPC003 PC3 24H-geldanamycin-10.0
Homo sapiens, Enrichr library LINCS L1000 Chem Pert

Set type: genes differentially expressed after treatment with a drug or compound
Resource: https://clue.io/

Up-regulated or higher (91):
KAZALD1 RETREG2 CNTN1 SNTB2 ABCE1 APOBR YJU2 EML3 HBBP1 KAT6A POP4 DKFZP434A062 GPER1 COPS7A CRLF1 ARSD HESX1 ARID3B PKP3 DST CAPN1 ZNF586 ATG4B MCM3 ATXN3L
NAXD EPN2 RPA2 DDX4 FNBP1 CDC42BPA CUL9 BLNK HSPB1 QKI ABHD2 GDPD5 EPOR GAPDH DMTF1 BTD SGF29 RNH1 API5 CDC14A CORIN RAE1 AKT3 NREP FOXJ2
MAP2K5 PROM1 CASP10 ASIC2 MELK ACAN PPIG COQ8A GHITM CXCR3 ATF7IP CCDC144A CAMK2B BLOC1S1 FZR1 RITA1 AGFG1 CRY2 CASP8 KLHL21 CRELD2 KDSR KCND2 ASPN SPACA9
PPIL2 C6orf62 PHGDH FHL2 DVL1 BTRC AQP8 CHD5 ACAP1 BSPRY ADH5 CREBBP RPN1 STIMATE CORO1A CDC5L

Down-regulated or lower (80):
CARMIL1, WWOX, CCND2, EPB41L2, APMAP, CACNG2, HGF, NUBP2, ADGRE3, CDHR5, SMC4, CEBPD, PRPF18, EIF4EBP1, NRF1, FOLH1, PSMG1, KAZN, ASTN1, BAG4, RAB27A, CALD1, KIAA0753, OGT, GRN,
TJP3, GUCY1A2, CEP97, GGA3, LDHC, CLN3, TAF1A, FLJ11292, CETN3, PROS1, TOR1A, ABCD3, SH3BP5, SYTL2, NR1H2, GJB3, BTG2, IKBKE, HS3ST3A1, TRAM2, MAGI1, H2AC6, ASAP2, EPB41L1, IGF2BP2,
ANO10, CNOT4, BCL6, H2AC4, C7, DLEC1, HNRNPH3, CEP72, GH1, NENF, GABRG2, CDC42EP3, CYP51A1, ATF1, CDKL3, HDGFL3, CHRNA4, APOE, ANK1, NT5DC2, KHSRP, BMP3, BNC2, CASK, GADD45B,
CDK2AP1, CCNB2, KIF14, HEBP1, ESS2
